Organism: Homo sapiens
Source: Harmonizome dataset LINCS L1000 CMAP Signatures of Differentially Expressed Genes for Small Molecules
Set type: small molecule perturbation
Association: gene-small molecule associations by differential expression of gene following small molecule perturbation
Measurement: gene expression by L1000 assay

Increased expression (63):
1060P11.3, AQP1, C2CD5, CFD, CTSL, CYB5R2, DAB2, DDB2, DDIT4, DEPP1, DHCR24, DHRS3, EFNA1, ERBB3, F13A1, FDPS, FEZ1, FOXO4, GAS6, GULP1, HBP1, HERPUD1, HMGCS1, HSD17B11, HSD17B7,
IFI27, IFIT1, IL1A, INSIG1, ISG15, KLHL24, KRAS, LDLR, MAPT, MFAP5, MSMO1, MYO1D, PCP4, PDGFD, PLLP, PRUNE2, PYCARD, RAP1GAP, RAPGEF5, RGCC, RGS5, RNASE1, RNASET2, SEL1L3, SELE,
SGK1, SLC2A3, SLC7A11, SQSTM1, STC1, SULF1, THBS2, TMEM176B, TNS1, TRIM2, WDTC1, XBP1, XIST

Decreased expression (51):
- ABCE1 (ATP binding cassette subfamily E member 1)
- ADO (2-aminoethanethiol dioxygenase)
- BOP1 (BOP1 ribosomal biogenesis factor)
- C1QBP (complement C1q binding protein)
- CDC25A (cell division cycle 25A)
- CHD7 (chromodomain helicase DNA binding protein 7)
- CHERP (calcium homeostasis endoplasmic reticulum protein)
- DKC1 (dyskerin pseudouridine synthase 1)
- DPH2 (diphthamide biosynthesis 2)
- EXOSC4 (exosome component 4)
- F12 (coagulation factor XII)
- FABP5 (fatty acid binding protein 5)
- FAM216A (family with sequence similarity 216 member A)
- FKBP10 (FKBP prolyl isomerase 10)
- FOSB (FosB proto-oncogene, AP-1 transcription factor subunit)
- FOSL1 (FOS like 1, AP-1 transcription factor subunit)
- GRWD1 (glutamate rich WD repeat containing 1)
- ITPR1 (inositol 1,4,5-trisphosphate receptor type 1)
- LTF (lactotransferrin)
- MARCKSL1 (MARCKS like 1)
- NOC3L (NOC3 like DNA replication regulator)
- NOLC1 (nucleolar and coiled-body phosphoprotein 1)
- NOP16 (NOP16 nucleolar protein)
- NOP56 (NOP56 ribonucleoprotein)
- NPM3 (nucleophosmin/nucleoplasmin 3)
- NUP98 (nucleoporin 98 and 96 precursor)
- ODC1 (ornithine decarboxylase 1)
- PAICS (phosphoribosylaminoimidazole carboxylase and phosphoribosylaminoimidazolesuccinocarboxamide synthase)
- PRMT1 (protein arginine methyltransferase 1)
- PRR7 (proline rich 7, synaptic)
- PTGS2 (prostaglandin-endoperoxide synthase 2)
- RAD23B (RAD23 nucleotide excision repair protein B)
- RGS2 (regulator of G protein signaling 2)
- RIOX2 (ribosomal oxygenase 2)
- RPIA (ribose 5-phosphate isomerase A)
- RRP1B (ribosomal RNA processing 1B)
- RRS1 (regulator of ribosome synthesis 1)
- SLC35F2 (solute carrier family 35 member F2)
- SLC5A6 (solute carrier family 5 member 6)
- SORD (sorbitol dehydrogenase)
- SPCS1 (signal peptidase complex subunit 1)
- SRSF6 (serine and arginine rich splicing factor 6)
- SRSF7 (serine and arginine rich splicing factor 7)
- TIMM13 (translocase of inner mitochondrial membrane 13)
- TM4SF1 (transmembrane 4 L six family member 1)
- TMEM45A (transmembrane protein 45A)
- TNC (tenascin C)
- TSLIG3A (tRNA splicing ligase complex subunit 3A)
- UBE2S (ubiquitin conjugating enzyme E2 S)
- UCHL3 (ubiquitin C-terminal hydrolase L3)
- WDR43 (WD repeat domain 43)

Set: BRD-U25771771_-666_HT29_6.0_h_10.0_um
